Organism: Homo sapiens
Source: Harmonizome dataset CMAP Signatures of Differentially Expressed Genes for Small Molecules
Set type: small molecule perturbation
Association: gene-small molecule associations by differential expression of gene following small molecule perturbation
Measurement: gene expression by microarray

Increased expression (98):
NEBL, IL3RA, PLA2G3, B9D1, MGAT3, RIF1, NKX3-2, SLC35D2, SSPN, PPP1R26, PBXIP1, GOSR2, PGLYRP4, YLPM1, MVD, TMLHE, MAP4, FBXW10B, SCN5A, ADD2, MAK, FBXL7, KHK, SEMA4G, NPPA,
RPS6KA4, USP53, MEAK7, CCDC92, ZNF219, C11orf16, CPE, PLCE1, SMAD3, ALDOB, MNX1, PLPPR3, GP1BA, KLK13, DENND2B, SCARB2, AGTR2, IFITM1, PURG, ISL1, HDAC6, SPRR1B, TNK2, DPEP2, SV2A,
DOK5, ING2, CNGB3, SLC17A7, P2RY4, RHO, IGFBP5, DPYS, FEZ2, MSR1, HCG4, KLHL25, PLG, SYT2, MED27, SHOX2, TRIM29, MED16, TSPAN9, MYOC, MRPS12, ADRB3, ZIM2, TRIM3, ZNF668,
SERPINB13, PPP1R13L, ICOSLG, NFKB2, CBR3, EFNA4, PLEKHS1, SNAPC2, PTGIS, PTGER1, SSTR5, DMP1, IFIT1, EPB41L4A, RAB6B, PCLO, ERICH1, TPMT, CREM, KCNQ1, GAD1, IL1R1, KIF26B

Decreased expression (100):
- SSH3 (slingshot protein phosphatase 3)
- TRIM36 (tripartite motif containing 36)
- YOD1 (YOD1 deubiquitinase)
- LIN7A (lin-7 cell polarity scaffold A)
- DEAF1 (DEAF1 transcription factor)
- CHMP7 (charged multivesicular body protein 7)
- PRKAB2 (protein kinase AMP-activated non-catalytic subunit beta 2)
- DYRK3 (dual specificity tyrosine phosphorylation regulated kinase 3)
- ZNF280B (zinc finger protein 280B)
- HAMP (hepcidin antimicrobial peptide)
- C5 (complement C5)
- MXD3 (MAX dimerization protein 3)
- NOL10 (nucleolar protein 10)
- PDGFD (platelet derived growth factor D)
- H4C3 (H4 clustered histone 3)
- LAIR2 (leukocyte associated immunoglobulin like receptor 2)
- ZNF574 (zinc finger protein 574)
- TMEM177 (transmembrane protein 177)
- KCNA3 (potassium voltage-gated channel subfamily A member 3)
- CLEC3B (C-type lectin domain family 3 member B)
- ARHGEF10L (Rho guanine nucleotide exchange factor 10 like)
- USB1 (U6 snRNA biogenesis phosphodiesterase 1)
- RIN1 (Ras and Rab interactor 1)
- FAM50B (family with sequence similarity 50 member B)
- DCSTAMP (dendrocyte expressed seven transmembrane protein)
- TIAM2 (TIAM Rac1 associated GEF 2)
- ABCC2 (ATP binding cassette subfamily C member 2)
- PERP (p53 apoptosis effector related to PMP22)
- H1-5 (H1.5 linker histone, cluster member)
- H2AC18 (H2A clustered histone 18)
- SALL2 (spalt like transcription factor 2)
- KCNMB1 (potassium calcium-activated channel subfamily M regulatory beta subunit 1)
- ANAPC2 (anaphase promoting complex subunit 2)
- UPK3A (uroplakin 3A)
- KLRA1P (killer cell lectin like receptor A1, pseudogene)
- PTCD1 (pentatricopeptide repeat domain 1)
- QTRT1 (queuine tRNA-ribosyltransferase catalytic subunit 1)
- ELP6 (elongator acetyltransferase complex subunit 6)
- ST7L (suppression of tumorigenicity 7 like)
- KIAA0319L (KIAA0319 like)
- TRAF1 (TNF receptor associated factor 1)
- MCTP2 (multiple C2 and transmembrane domain containing 2)
- BTNL3 (butyrophilin like 3)
- ERCC2 (ERCC excision repair 2, TFIIH core complex helicase subunit)
- SLC12A9 (solute carrier family 12 member 9)
- FGF9 (fibroblast growth factor 9)
- PMFBP1 (polyamine modulated factor 1 binding protein 1)
- SLPI (secretory leukocyte peptidase inhibitor)
- FHL3 (four and a half LIM domains 3)
- MLPH (melanophilin)
- H4C4 (H4 clustered histone 4)
- GPR132 (G protein-coupled receptor 132)
- KIF24 (kinesin family member 24)
- HYAL3 (hyaluronidase 3)
- TRAIP (TRAF interacting protein)
- JAM2 (junctional adhesion molecule 2)
- TUBG2 (tubulin gamma 2)
- ARMC6 (armadillo repeat containing 6)
- PLTP (phospholipid transfer protein)
- UBQLN4 (ubiquilin 4)
- KLHL26 (kelch like family member 26)
- ANGEL1 (angel homolog 1)
- PAK1 (p21 (RAC1) activated kinase 1)
- PIP5K1A (phosphatidylinositol-4-phosphate 5-kinase type 1 alpha)
- TGFBR3 (transforming growth factor beta receptor 3)
- RPP25 (ribonuclease P/MRP subunit p25)
- ZNF74 (zinc finger protein 74)
- RTL8A (retrotransposon Gag like 8A)
- TMEM242 (transmembrane protein 242)
- RAC3 (Rac family small GTPase 3)
- BEND5 (BEN domain containing 5)
- STK16 (serine/threonine kinase 16)
- CLEC2D (C-type lectin domain family 2 member D)
- STEAP3 (STEAP3 metalloreductase)
- CD320 (CD320 molecule)
- MINAR1 (membrane integral NOTCH2 associated receptor 1)
- NINJ2 (ninjurin 2)
- TEC (tec protein tyrosine kinase)
- GNRH1 (gonadotropin releasing hormone 1)
- CIDEC (cell death inducing DFFA like effector c)
- CAPN15 (calpain 15)
- PCYT2 (phosphate cytidylyltransferase 2, ethanolamine)
- KCTD7 (potassium channel tetramerization domain containing 7)
- ZNF177 (zinc finger protein 177)
- SCGB2A2 (secretoglobin family 2A member 2)
- CBL (Cbl proto-oncogene)
- CDK6 (cyclin dependent kinase 6)
- CCDC9 (coiled-coil domain containing 9)
- SIRT2 (sirtuin 2)
- PPP4R3B (protein phosphatase 4 regulatory subunit 3B)
- XYLT2 (xylosyltransferase 2)
- ASTE1 (asteroid structure-specific endonuclease 1)
- RRAGB (Ras related GTP binding B)
- FGGY (FGGY carbohydrate kinase domain containing)
- CRYL1 (crystallin lambda 1)
- ELSPBP1 (epididymal sperm binding protein 1)
- NDE1 (nudE neurodevelopment protein 1)
- ZNF286A (zinc finger protein 286A)
- ASGR2 (asialoglycoprotein receptor 2)
- ABCB4 (ATP binding cassette subfamily B member 4)

Set: flurbiprofen-3095
